# BRD-U61997977_WZ-4-145_SKBR3_24_h_1.11_um

Organism: Homo sapiens
Source: Harmonizome dataset LINCS L1000 CMAP Signatures of Differentially Expressed Genes for Small Molecules
Set type: small molecule perturbation
Association: gene-small molecule associations by differential expression of gene following small molecule perturbation
Measurement: gene expression by L1000 assay

Increased expression (102):
FLG, ITGBL1, SLC35E2B, DAB2, CFD, NET1, DEPTOR, ZFP36L2, PRAME, MFAP5, GAS6, SLC38A2, SLC67A1, IFITM2, MYO1D, ANXA11, MXI1, PLIN2, CLDN4, OPN3, TMT1A, CLDN10, 1060P11.3, QPRT, HSD11B2,
TXNIP, SELENOP, FOXO3, TCEAL4, MINDY1, IFITM1, WDR45, DNAJC12, KRT23, OBSL1, GLRX, KLHL24, ABCC5, MYLIP, TCFL5, EIF4EBP1, ATP1A1, DRAM1, CITED2, MVP, STK38, CEACAM6, KLHDC2, TIMP2, SPATA20,
PRSS8, SAT1, OSBPL1A, CLIC5, NEAT1, VPS28, BEX4, MAP1LC3B, NPIPB3, ELF3, BTG1, EXPH5, CD55, PLAGL1, TPP1, TMEM63A, RCN1, MAN1A1, LAMP2, CRABP2, GAS1, TSC22D3, ACADVL, LGALS3BP, AIF1,
CFB, CPM, CLDN3, INAVA, MARCKS, MBNL2, CD59, ARMCX3, HSPA2, NCK2, HLA-E, MACROD1, WFDC2, S100A4, HNMT, UBQLN2, H2BC5, CTSL, LXN, GLS, MAN2B1, GNPTAB, SCNN1A, RTN2, CAPN1,
TRIM2, DEFB1

Decreased expression (128):
ACSL3, ADISSP, AKR1B10, ALDH1A1, ANP32E, ASF1B, ASPM, ATAD2, AURKA, BIRC5, CAVIN1, CCL19, CCL2, CCNA2, CCNB2, CCND1, CCND2, CCNF, CD24, CDC20, CDC25A, CDC42, CDCA3, CDK1, CDKN3,
CENPA, CENPE, CENPF, CENPU, CEP55, CKLF, CKS1B, CKS2, COQ2, CSE1L, CXCL13, DCK, DHRS2, DLGAP5, DONSON, DTL, EGR1, EIF4E, ESPL1, EZH2, FABP5, FAS, FASN, FGFR3, FIS1,
GINS2, GNAS, GPX3, GRIA2, GTSE1, HJURP, HMMR, IGHD, IL1R2, ITGAE, ITGB1BP1, KIF18B, KIF20A, KRT16, KRT5, KRT6A, KRT6B, LBR, LMO3, LSM4, MAD2L1, MAOA, MAOB, MCM4, MCM7,
MKI67, MT1E, MYBL2, NCAPD3, NCAPG, NDC80, NEK2, NME1, ODC1, P3H2, PBK, PCLAF, PCNA, PEG10, PLK1, POLE2, PRC1, PSMC2, PTGDS, PTTG1, RANBP1, RFC3, RRM2, SCD, SCG5,
SHCBP1, SIVA1, SLC16A1, SMC4, SNRNP25, SPARC, SPARCL1, SPC25, SPIB, SPOCK1, SRM, SRSF3, SUV39H1, TACC3, TCL1A, TGFBI, TGFBR2, TMEM14A, TMEM97, TOP2A, TPX2, TYMS, UBE2C, UBE2S, UGT2B17,
VRK1, YKT6, ZWINT
